# CPC015 MCF7 24H-evista-10.0

Organism: Homo sapiens
Source: Enrichr library LINCS L1000 Chem Pert
Set type: genes differentially expressed after treatment with a drug or compound
Resource: https://clue.io/

Up-regulated or higher (52):
CCKBR, PSMA7, ZNF93, ACTB, FBXO24, IFT81, MAGOHB, HTR5A, ALDH7A1, AKR7A2, CEP63, FDFT1, DDB2, PAGR1, CLEC4A, FRS2, ADH5, DLAT, FAM135A, GPER1, CDKL3, DBP, PROS1, GTF3C2, PPIL2,
TRIM13, ZNF451, FN1, PLCB3, RAC2, SYNE2, APLNR, HCCS, ZRSR2, DKK3, ZPBP, FERMT2, GTF2H3, FAM120A, ASIC2, CDC20, IQGAP1, FBXL6, BAIAP2, ETV2, ZNHIT1, CTNNA1, C6orf62, ELP4, CRYZ,
MSX1, KLHL22

Down-regulated or lower (50):
- GJB5 (gap junction protein beta 5)
- BAD (BCL2 associated agonist of cell death)
- NPM1 (nucleophosmin 1)
- LINC01565 (long independently transcribed non-coding RNA 1565)
- MARS1 (methionyl-tRNA synthetase 1)
- HLA-DMA (major histocompatibility complex, class II, DM alpha)
- IRS4 (insulin receptor substrate 4)
- CLCA2 (chloride channel accessory 2)
- GUCY1A2 (guanylate cyclase 1 soluble subunit alpha 2)
- NMT1 (N-myristoyltransferase 1)
- PSMG1 (proteasome assembly chaperone 1)
- USP14 (ubiquitin specific peptidase 14)
- DKC1 (dyskerin pseudouridine synthase 1)
- TNIP1 (TNFAIP3 interacting protein 1)
- AMDHD2 (amidohydrolase domain containing 2)
- ANO1 (anoctamin 1)
- MEST (mesoderm specific transcript)
- DBN1 (drebrin 1)
- DDX28 (DEAD-box helicase 28)
- LRRC41 (leucine rich repeat containing 41)
- GAS7 (growth arrest specific 7)
- CANX (calnexin)
- ADGRE3 (adhesion G protein-coupled receptor E3)
- ANO2 (anoctamin 2)
- SCCPDH (saccharopine dehydrogenase (putative))
- PTPN21 (protein tyrosine phosphatase non-receptor type 21)
- TRAM2 (translocation associated membrane protein 2)
- CHMP3 (charged multivesicular body protein 3)
- POP4 (POP4 ribonuclease P/MRP subunit)
- NRIP3 (nuclear receptor interacting protein 3)
- ADAM22 (ADAM metallopeptidase domain 22)
- ABHD2 (abhydrolase domain containing 2, acylglycerol lipase)
- BAZ2A (bromodomain adjacent to zinc finger domain 2A)
- APOBR (apolipoprotein B receptor)
- WASHC4 (WASH complex subunit 4)
- ARL1 (ARF like GTPase 1)
- ESYT1 (extended synaptotagmin 1)
- STAT5B (signal transducer and activator of transcription 5B)
- JPT2 (Jupiter microtubule associated homolog 2)
- NRG1 (neuregulin 1)
- ANKRA2 (ankyrin repeat family A member 2)
- ARHGAP35 (Rho GTPase activating protein 35)
- CHRNA4 (cholinergic receptor nicotinic alpha 4 subunit)
- BRD3OS (BRD3 opposite strand)
- DAXX (death domain associated protein)
- AMH (anti-Mullerian hormone)
- LSM14A (LSM14A mRNA processing body assembly factor)
- GAS6 (growth arrest specific 6)
- PUS7L (pseudouridine synthase 7 like)
- PSORS1C2 (psoriasis susceptibility 1 candidate 2)
